Gene set: ZFP28
Species: Homo sapiens
Database: Harmonizome dataset CM4AI KOLF21J CRISPRi Gene Perturbation Atlas
Description: ZFP28 zinc finger protein.  (NCBI Entrez Gene Database, 140612)
Set type: gene perturbation
Association: gene-gene perturbation associations by differential expression of gene A following perturbation of gene B
Measurement: gene expression by RNA-seq

Increased expression (202):
CNGB1, UBQLNL, TPPP2, OR8D4, CLDN16, PAX3, ADAM7, NUPR1, C15orf62, LYPD5, SRMS, EMCN, IGIP, FAM9B, TMPPE, MOBP, PDIA2, RAX, CSRP3, PDILT, HES7, NANOS2, IL22RA1, ALOX15, PI16,
FOLR1, FBXL8, OR52H1, DNAJC5B, MYO7B, ABHD16B, BLK, CSNK2A3, TERF1, IL2RA, LRRC63, S100A5, S100A1, ANKK1, F2, DLX4, F7, NOTUM, TPSD1, SFTPC, UNC45B, TTLL2, KCNJ1, GJB1, STAP1,
TAS2R5, ZNF705A, MYEOV, ASB4, PROX2, TMPRSS7, GOLGA6L10, LTB4R2, TYROBP, UNC93A, TOMM70, TOMT, DYNLT4, LY6L, MYMK, AKAIN1, H4C15, FAM246C, ZNF705D, DYNLRB2, GUCA1C, SLC22A16, IZUMO1, PCDHA7, MAGEB3,
CLEC3A, GOLGA6L4, CKM, MEOX1, CXCL11, SLC45A2, FAP, SLC12A3, PIWIL3, UTS2, TIMD4, LRRC71, TEKTL1, IL26, TSKU, CLDN34, CST1, EHF, AQP7, UGT2B15, POU1F1, TBC1D10C, CEBPE, GP2, GOLGA6B,
ECM1, OR13A1, KIF4B, GPR50, OR3A1, STAB1, C18orf63, ERICH6B, TMEM207, CHI3L1, PCDH12, SIRPD, PABPN1L, PTPN20, C8G, GPR62, CTRB1, SERPINA6, MUC17, F2RL3, PKDREJ, TCP11X2, RSPH10B, TTC9B, SHISA8,
WNT7A, COX7B2, CARNS1, GH1, NNMT, NR2F2, CD22, ZC2HC1B, IRX5, NT5DC4, FOXG1, ANGPTL6, CLEC2A, TLDC2, METTL21C, GCM2, GALNT5, PATE2, SLC8A3, TM4SF19, HIVEP1, KCNK13, FABP5, TADA3, SLC30A8,
GABRA5, SNRPD2, AURKA, SLC25A1, SMARCD3, CDK18, LMCD1, MYCN, FUZ, ZNF467, THSD1, TCAP, ABTB3, MPP4, CRYGA, TAS2R13, ZMAT2, BAK1, WWP1, BTF3, SHBG, STRIT1, LOC124900192, HSD17B13, INPP5J,
MAP1LC3B, FUT8, RAC3, SLC5A3, OSBPL9, MAP6D1, BAALC, FAM171B, LRRTM4, ZNF234, NDUFB9, HECW2, DYNC2I2, CCS, PRSS35, VAMP3, ADGRG6, TCAF1, EIF2B1, CNR1, ZBTB14, SLC25A36, ZBTB35, RPS18, NDUFV1,
ANAPC10, NSD3

Decreased expression (90):
- TMEM196 (transmembrane protein 196)
- LRRC61 (leucine rich repeat containing 61)
- MUSTN1 (musculoskeletal, embryonic nuclear protein 1)
- DDX43 (DEAD-box helicase 43)
- TMEM190 (transmembrane protein 190)
- CSAG3 (CSAG family member 3)
- LY6H (lymphocyte antigen 6 family member H)
- FGF18 (fibroblast growth factor 18)
- ANKRD7 (ankyrin repeat domain 7)
- CFAP45 (cilia and flagella associated protein 45)
- HAPLN2 (hyaluronan and proteoglycan link protein 2)
- ATP8A2 (ATPase phospholipid transporting 8A2)
- CYP3A7 (cytochrome P450 family 3 subfamily A member 7)
- PITX3 (paired like homeodomain 3)
- ZNF816 (zinc finger protein 816)
- PECAM1 (platelet and endothelial cell adhesion molecule 1)
- LYNX1 (Ly6/neurotoxin 1)
- PTGER4 (prostaglandin E receptor 4)
- C1orf141 (chromosome 1 open reading frame 141)
- PCDHB6 (protocadherin beta 6)
- PPBP (pro-platelet basic protein)
- AGTR1 (angiotensin II receptor type 1)
- COPZ2 (coat protein complex I subunit zeta 2)
- PIGZ (phosphatidylinositol glycan anchor biosynthesis class Z (Gwada blood group))
- SYCP1 (synaptonemal complex protein 1)
- ATP2A1 (ATPase sarcoplasmic/endoplasmic reticulum Ca2+ transporting 1)
- NDFIP1 (Nedd4 family interacting protein 1)
- TMEM45B (transmembrane protein 45B)
- BIN2 (bridging integrator 2)
- PHLPP1 (PH domain and leucine rich repeat protein phosphatase 1)
- DND1 (DND microRNA-mediated repression inhibitor 1)
- LY6G6D (lymphocyte antigen 6 family member G6D)
- PPP1R14C (protein phosphatase 1 regulatory inhibitor subunit 14C)
- SERPINB8 (serpin family B member 8)
- CASQ1 (calsequestrin 1)
- CARMIL3 (capping protein regulator and myosin 1 linker 3)
- LRRN4 (leucine rich repeat neuronal 4)
- SMPD1 (sphingomyelin phosphodiesterase 1)
- ANKS4B (ankyrin repeat and sterile alpha motif domain containing 4B)
- ZNF98 (zinc finger protein 98)
- ANKRD65 (ankyrin repeat domain 65)
- SPI1 (Spi-1 proto-oncogene)
- IQUB (IQ motif and ubiquitin domain containing)
- ZNF534 (zinc finger protein 534)
- GRAP (GRB2 related adaptor protein)
- PLET1 (placenta expressed transcript 1)
- CYBB (cytochrome b-245 beta chain)
- LRRC32 (leucine rich repeat containing 32)
- GRINA (glutamate ionotropic receptor NMDA type subunit associated protein 1)
- HCCS (holocytochrome c synthase)
- SLC38A4 (solute carrier family 38 member 4)
- LTBP2 (latent transforming growth factor beta binding protein 2)
- DHRS13 (dehydrogenase/reductase 13)
- MINDY2 (MINDY lysine 48 deubiquitinase 2)
- C8orf74 (chromosome 8 open reading frame 74)
- SUMF2 (sulfatase modifying factor 2)
- SH2D2A (SH2 domain containing 2A)
- ARID4A (AT-rich interaction domain 4A)
- SHISAL2A (shisa like 2A)
- RGPD1 (RANBP2 like and GRIP domain containing 1)
- SIRPA (signal regulatory protein alpha)
- DENND2D (DENN domain containing 2D)
- PRAM1 (PML-RARA regulated adaptor molecule 1)
- XKR8 (XK related 8)
- R3HCC1L (R3H domain and coiled-coil containing 1 like)
- SP8 (Sp8 transcription factor)
- TAF1B (TATA-box binding protein associated factor, RNA polymerase I subunit B)
- NPTN (neuroplastin)
- SEC24C (SEC24 homolog C, COPII component)
- TSC1 (TSC complex subunit 1)
- ZNF524 (zinc finger protein 524)
- PIP4P1 (phosphatidylinositol-4,5-bisphosphate 4-phosphatase 1)
- TMEM123 (transmembrane protein 123)
- PPRC1 (PPARG related coactivator 1)
- SMCO2 (single-pass membrane protein with coiled-coil domains 2)
- IGFLR1 (IGF like family receptor 1)
- DUSP9 (dual specificity phosphatase 9)
- RRAS (RAS related)
- HGF (hepatocyte growth factor)
- SOX11 (SRY-box transcription factor 11)
- GEMIN4 (gem nuclear organelle associated protein 4)
- MACROD2 (mono-ADP ribosylhydrolase 2)
- SETD6 (SET domain containing 6, protein lysine methyltransferase)
- CSMD2 (CUB and Sushi multiple domains 2)
- HCFC1R1 (host cell factor C1 regulator 1)
- UPP1 (uridine phosphorylase 1)
- TRMT61B (tRNA methyltransferase 61B)
- SAP130 (Sin3A associated protein 130)
- CPT1A (carnitine palmitoyltransferase 1A)
- SGIP1 (SH3GL interacting endocytic adaptor 1)
